# Metformin Mycobacterium In-Vitro Ex GSE102633 1

Organism: Homo sapiens
Source: Enrichr library RNAseq Automatic GEO Signatures Human
Set type: genes differentially expressed between conditions of a GEO RNA-seq study

Up-regulated or higher (250):
ABCA1 ABCG1 ABHD16A ABHD4 ABHD5 ABTB1 ACSL1 ACSS3 ACTN1 ADGRE5 AKAP8L ALAD ALDH1A2 ALOX5 ANTXR2 APAF1 ARF1 ARID3A ARRB2 ATP6V0D1 ATP9A B4GALT5 B9D2 BASP1 BCKDK
BCL10 BCL2L13 BECN1 BIN3 BPGM BRCA1 C1RL C3orf62 C3orf86P CACNA1E CACUL1 CANT1 CDK11B CDK19 CEMIP2 CHMP2A CHST11 CLCN3 COL7A1 CPD CPQ CRISPLD2 CRKL CWC25 CXCR1
CXCR2 DEDD2 DGAT2 DHX34 DHX8 DIP2B DNAAF11 DUSP1 EAF1 ENDOD1 EPB41 EPHB1 ETS2 FLII FMC1-LUC7L2 FOS FPR1 FXR2 GABARAPL1 GDE1 GDI1 GFUS GLUL GLYR1 GNAQ
GOLGA2 GSN GTF2IP4 H1-12P H2AC4 H2BC18 H4C15 HAL HDLBP HEXIM1 HK1 HSPA1A HYCC2 ICAM3 IGF2R IKBKGP1 IL1R2 IL6R IMPDH1P10 INAFM1 INKA2 INPP5K IQGAP1 IRS2 ITGA5
ITPRIP JARID2 JPT1 KCNE1 KCTD2 KDM7A KIAA0040 KIF13A KLF6 LAMP2 LIMK2 LIN37 LRG1 LRRC4 LRRK2 MAN2A2 MANSC1 MAP3K2 MAPK1 MCL1 MGAM2 MID1IP1 MIMS2 MINDY1 MKRN1
MME MSL1 MTARC1 MTURN MTX1 MXD1 MXI1 MYH10 MYO1F NADK NBR1 NCF4 NCOA2 NCOA4 NIBAN1 NLRP12 NPL NRDC NUCB1 NUP98 ODAD4 OSBPL2 PACSIN2 PBX2 PBXIP1
PELI1 PELI2 PFKFB4 PHC2 PIP4K2A PLXDC2 PPP1R3B PRAF2 PREX1 PRKAR1A PRKCD PRRG4 PSEN1 PTAFR PTOV1 PTPRJ PYGL RAB11FIP1 RAB3C RAB5C RAF1 RALBP1 RAMACL RASSF2 RELL1
RIOK3 RIPK3 RMND5A RNF144B RNF145 RNF40 RP11-380G5.3 RP11-456P18.2 RP11-460N11.2 RP11-641C17.2 RP3-525L6.2 RP4-576H24.4 RPS6KA1 RYBP SACK1D SAFB SELPLG SH3BP5L SIAH2 SIPA1L2 SLA SLC22A4 SLC2A3 SMIM3 SNN
SOD2 SORL1 SPAG5 SPINT1 SQSTM1 ST3GAL4 ST6GALNAC2 STAT3 STAT5B STAT6 STK4 STX16-NPEPL1 SUDS3 SULF2 TACC3 TALDO1 TCP11L2 TECPR2 TFE3 THEMIS2 TMCC3 TMEM120A TMEM140 TMEM154 TMEM43
TNFRSF10C TNFRSF1B TP53INP1 TPD52L2 TPRG1L TRANK1 TREM1 TSC22D3 TUBA4A TUBB4B UBA1 UBE2B UBE2FP1 UBE2H UBR2 UPF1 USP19 USP32 USP4 WIPI2 XPC ZDHHC18 ZNFX1 ZPR1P1 ZRANB1

Down-regulated or lower (250):
AC002400.1, SMPD4, EEF1A1P13, IFT27, PCID2, FMNL3, CCNJ, NIT2, CMC2, METTL5, LRRC28, AC069282.6, SERPINE3, SYT14, TMA16, OR7E38P, ZNF548, GREM2, RP4-809F4.1, UBE2A, EMC8, FNBP4, FBXO41, RIMOC1, RP11-212D19.5,
EXOSC7, ZNF839, MRPL3, TAS2R12P, GALK2, HDAC2, RP11-39E3.4, TARBP2, ZMYND10, RP11-322D14.1, RPL31, GATB, TRAJ9, C2orf15, TMEM236, KLHDC7B, PGAP1, RP11-454L9.2, HSPA8P19, XPO5, C10orf95, YY2, PON2, CTD-2024I7.1, MYO1E,
HDAC8, RP11-80H18.3, PPA2, TTC19, ARMH1, NUP88, ROM1, NBPF11, PDE8A, RP4-635E18.9, AC007279.2, MTND2P28, RPS24, DNAJC17, RP11-974F13.5, RP11-174F8.1, RP11-1016B18.1, TENT4A, OSGEPL1, TACR1, ERI3, MIX23, DDX55, PRCC, CCDC192,
TRAF4, KATNAL2, RAB38, POLR2H, RAB23, KRTAP5-11, MRPS27, TRAF3IP3, RP11-1252D15.1, TIMM10B, C1QTNF3, BRSK1, ZBTB8OSP1, B3GALT6, LRRC37A17P, SACK1A, N4BP3, SMYD2, ACVR1, TVP23C, AC019097.7, COX10, MARCHF9, NHLRC3, TM2D1,
ADAMTS6, BRIX1, SCMH1, DPH5, RP11-142I2.1, AC241585.1, OLA1, CELSR1, UBE2Q2P1, TRIM17, TCTN3, TLNRD1, USP29, LZTS2, RP11-141C7.2, KLHDC1, UBE3D, SERPINF1, L1TD1, NKIRAS1, CTD-3092A11.1, MFSD8, RP11-576C2.1, SNRPG, FBF1,
SACK1H, METAP1, CNIH4, PIGH, ORC2, PREP, CCDC85B, KRABD4, NAF1, PPP3CC, VTN, KRT18P37, LSM3, TMC3, H2AZP3, SMG1P2, SNAPC1, FMC1, BNIP3P10, URM1, RP11-277I20.3, CEND1, PPP1R14B, COX16, SKAP1,
PSMG4, LIAS, RP11-958N24.1, CENPO, TET1, AC004381.8, DNAJC5B, ZSCAN16, ZNF880, ATP6V1C2, PRDX4, PIN1, NUDCD2, UMPS, NUP35, ZNF256, LYSMD4, SSBP1, SDHAP3, RP13-1056D16.2, SLC35B4, MAPK6P3, STYX, PLAC8, RP3-468K18.6,
PEX5L, PPIL3, PRKRA, LCN12, MRPL4, RWDD2B, ANAPC10, NIP7P3, COX6C, EEF1E1, RP11-165N19.2, MRPS28, NPIPA7, ZNF629, TMEM177, ACADSB, PRELP, ZNF827, FDPSP4, NTN3, RHOBTB2, TRIM16, STK39, GAPDHS, TPGS1,
NDUFA9, FBXO36, DGCR5, CEBPZOS, TECR, DDX11L1, RP11-79D8.2, NUP42, ZNF853, LMF1, AHNAK2, ANGPTL6, MTCO1P11, SV2A, UBP1, RARRES1, RRP15, RASGEF1B, CHRNG, TIPIN, HUS1, COMMD7, ANKRD40, RP4-682C21.2, COX20,
ARHGAP31, SCO1, POLR2I, RP11-55J15.2, FIGNL2, CCNL2P1, PDSS2, CCDC152, PRMT3, CHCHD7, FGD6, IFT140, NCBP1, ST3GAL5, CTNND1, TAF3, ZNF602P, ABHD14A, KLHL29, DRC9, TRBV5-6, DROSHA, FUOM, TRMT5, TOMM5

Study: GSE102633
